Organism: Homo sapiens
Source: Enrichr library HDSigDB Human 2021
Set type: gene signatures collected for Huntington's disease research
Resource: https://www.hdinhd.org/

Genes (29):
- DMRT3 (doublesex and mab-3 related transcription factor 3)
- EOMES (eomesodermin)
- FOXA1 (forkhead box A1)
- GATA2 (GATA binding protein 2)
- GATA3 (GATA binding protein 3)
- GATA4 (GATA binding protein 4)
- GFI1 (growth factor independent 1 transcriptional repressor)
- GRHL1 (grainyhead like transcription factor 1)
- HOXA5 (homeobox A5)
- HOXA9 (homeobox A9)
- HOXB6 (homeobox B6)
- HOXB8 (homeobox B8)
- HOXC4 (homeobox C4)
- HOXC8 (homeobox C8)
- HOXD13 (homeobox D13)
- HOXD8 (homeobox D8)
- LHX9 (LIM homeobox 9)
- NKX2-5 (NK2 homeobox 5)
- NKX3-1 (NK3 homeobox 1)
- ONECUT1 (one cut homeobox 1)
- PAX3 (paired box 3)
- PITX1 (paired like homeodomain 1)
- POU4F1 (POU class 4 homeobox 1)
- POU4F2 (POU class 4 homeobox 2)
- TAL1 (TAL bHLH transcription factor 1, erythroid differentiation factor)
- TBX20 (T-box transcription factor 20)
- TLX1 (T cell leukemia homeobox 1)
- WT1 (WT1 transcription factor)
- ZIC2 (Zic family zinc finger 2)

Gene set: PRC2 Deficiency Up-Regulated Genes With Potential Auto-Regulatory Functions PMID27526204
Study: PMID:27526204
